Set: betazole-5445
Species: Homo sapiens
Database: Harmonizome dataset CMAP Signatures of Differentially Expressed Genes for Small Molecules
Set type: small molecule perturbation
Association: gene-small molecule associations by differential expression of gene following small molecule perturbation
Measurement: gene expression by microarray

Increased expression (99):
ABCA1, ADAM12, ADD2, ADGRB3, AFF3, ALB, AP2A2, AP5Z1, APAF1, ATP2A1, BMP1, C1QL1, CCL22, CD47, CD86, CDHR2, CHM, CLEC4E, CLSTN3, CLTA, CNGA1, CNOT3, CNTNAP1, COL19A1, CRYBG2,
DENND6B, DNASE2B, DSC3, ERG28, ETV6, EXOSC2, FASTKD4, FZD1, GK3, GNG7, GPR137, HDAC7, HIPK3, HNRNPA3P1, HOXA1, HOXA4, IFIT5, IL1RN, IL9R, KCND3, KCNJ16, KDM8, KIT, KREMEN2, LAMP1,
LCT, LMF2, MAP4, MATN1, MCTP2, METTL5, MSR1, MUC3B, NCOR2, NF1, NFKBIL1, NOP14-AS1, NUP188, OASL, PBXIP1, PCM1, PEX3, PPP1R14D, PRELID3A, PROZ, PVR, QTGAL, QTMAN, RAB3B, RAD52,
RECQL5, REM1, RGS20, S100A1, SERPINA1, SERPINA5, SFI1, SFRP4, SMPD1, SRSF5, SSTR5, SV2C, TBX21, TESMIN, TP53I11, UPF3A, VPS50, WSB1, ZBTB18, ZHX3, ZNF44, ZNF609, ZNF750, ZNF76

Decreased expression (99):
- C10orf88 (chromosome 10 open reading frame 88)
- MACF1 (microtubule actin crosslinking factor 1)
- CLCN6 (Cl-/H+ antiporter 6)
- GABRB2 (gamma-aminobutyric acid type A receptor subunit beta2)
- ACBD4 (acyl-CoA binding domain containing 4)
- ERMAP (erythroblast membrane associated protein (Scianna blood group))
- LIN7A (lin-7 cell polarity scaffold A)
- RIBC2 (RIB43A domain with coiled-coils 2)
- SLC67A1-AS (SLC67A1 antisense RNA)
- DGAT1 (diacylglycerol O-acyltransferase 1)
- KANSL1L (KAT8 regulatory NSL complex subunit 1 like)
- GPR87 (G protein-coupled receptor 87)
- NOD1 (nucleotide binding oligomerization domain containing 1)
- MUC3A (mucin 3A, cell surface associated)
- ZNF446 (zinc finger protein 446)
- C19orf73 (chromosome 19 open reading frame 73)
- ASAP1-IT1 (ASAP1 intronic transcript 1)
- AXIN1 (axin 1)
- SENP7 (SUMO specific peptidase 7)
- GAMT (guanidinoacetate N-methyltransferase)
- C8ORF60
- AKR1B1 (aldo-keto reductase family 1 member B)
- ABCA11P (ATP binding cassette subfamily A member 11, pseudogene)
- SETD1A (SET domain containing 1A, histone lysine methyltransferase)
- AHDC1 (AT-hook DNA binding motif containing 1)
- COL4A5 (collagen type IV alpha 5 chain)
- LHX6 (LIM homeobox 6)
- EMID1 (EMI domain containing 1)
- ANXA2P3 (annexin A2 pseudogene 3)
- H3C6 (H3 clustered histone 6)
- RNF122 (ring finger protein 122)
- RUSC2 (RUN and SH3 domain containing 2)
- TRPV6 (transient receptor potential cation channel subfamily V member 6)
- MAP3K1 (mitogen-activated protein kinase kinase kinase 1)
- CAPN5 (calpain 5)
- MICAL3 (microtubule associated monooxygenase, calponin and LIM domain containing 3)
- MPP3 (MAGUK p55 scaffold protein 3)
- NDST2 (N-deacetylase and N-sulfotransferase 2)
- SOAT2 (sterol O-acyltransferase 2)
- LOC257152
- ITPKC (inositol-trisphosphate 3-kinase C)
- SLC44A1 (solute carrier family 44 member 1)
- KCNK12 (potassium two pore domain channel subfamily K member 12)
- HYI (hydroxypyruvate isomerase (putative))
- WDR62 (WD repeat domain 62)
- GPR27 (G protein-coupled receptor 27)
- FGF23 (fibroblast growth factor 23)
- TOM1 (target of myb1 membrane trafficking protein)
- PCDHA9 (protocadherin alpha 9)
- DPY19L1P1 (DPY19L1 pseudogene 1)
- DBF4B (DBF4B-CDC7 kinase regulatory subunit)
- VASH2 (vasohibin 2)
- IFI35 (interferon induced protein 35)
- STEAP1 (STEAP family member 1)
- ZKSCAN3 (zinc finger with KRAB and SCAN domains 3)
- CNNM1 (cyclin and CBS domain divalent metal cation transport mediator 1)
- IGFBP6 (insulin like growth factor binding protein 6)
- A2M (alpha-2-macroglobulin)
- UPP1 (uridine phosphorylase 1)
- N4BP3 (NEDD4 binding protein 3)
- GLRA1 (glycine receptor alpha 1)
- H2AC14 (H2A clustered histone 14)
- TRAPPC14 (trafficking protein particle complex subunit 14)
- BRINP2 (BMP/retinoic acid inducible neural specific 2)
- TUT1 (terminal uridylyl transferase 1, U6 snRNA-specific)
- TOP6BL (TOP6B like initiator of meiotic double strand breaks)
- ARHGEF17 (Rho guanine nucleotide exchange factor 17)
- CRY2 (cryptochrome circadian regulator 2)
- NDUFAF7 (NADH:ubiquinone oxidoreductase complex assembly factor 7)
- CTC1 (CST telomere replication complex component 1)
- AKAP12 (A-kinase anchoring protein 12)
- TRAIP (TRAF interacting protein)
- FGL1 (fibrinogen like 1)
- DNAL4 (dynein axonemal light chain 4)
- RHOBTB2 (Rho related BTB domain containing 2)
- SKI (SKI proto-oncogene)
- TRAF2 (TNF receptor associated factor 2)
- ABCB8 (ATP binding cassette subfamily B member 8)
- GUCY1B2 (guanylate cyclase 1 soluble subunit beta 2 (pseudogene))
- STEAP4 (STEAP4 metalloreductase)
- S100A9 (S100 calcium binding protein A9)
- SLN (sarcolipin)
- PODNL1 (podocan like 1)
- ARHGEF6 (Rac/Cdc42 guanine nucleotide exchange factor 6)
- HAUS6 (HAUS augmin like complex subunit 6)
- OR7E47P (olfactory receptor family 7 subfamily E member 47 pseudogene)
- SEMA4D (semaphorin 4D)
- SPON2 (spondin 2)
- IFI6 (interferon alpha inducible protein 6)
- NAA80 (N-alpha-acetyltransferase 80, NatH catalytic subunit)
- ATG16L1 (autophagy related 16 like 1)
- ERN2 (endoplasmic reticulum to nucleus signaling 2)
- FBXO4 (F-box protein 4)
- EFNA3 (ephrin A3)
- CLCN5 (Cl-/H+ antiporter 5)
- ACTL8 (actin like 8)
- RAB30 (RAB30, member RAS oncogene family)
- PLCG1 (phospholipase C gamma 1)
- NOCT (nocturnin)
